Organism: Homo sapiens
Source: Harmonizome dataset Tahoe Therapeutics Tahoe 100M Perturbation Atlas
Set type: drug perturbation
Association: gene-drug perturbation associations by differential expression of gene following drug perturbation
Measurement: gene expression by RNA-seq

Increased expression (100):
VGF, HNRNPA2B1, CHGB, MYH9, IGFBP2, LOC112694756, ADARB2, SMC1A, TMSB4X, NUMA1, EEF2, CENPF, ARGLU1, MPRIP, HNRNPA1, SCG2, RPL3, NDRG1, SRRM2, HMGB3, NONO, MT2A, RPL23, VEGFA, ENO1,
RPS21, SET, RPL37, PTMA, PRELID3B, RPS6, IGFBP5, HSP90AB1, ASCL1, NOLC1, IRS2, ATP5F1E, TMSB10, ACTG1, NFKBIZ, B2M, RPL35, SRSF4, RPS27, YBX1, INCENP, RPL37A, RPS17, GRAMD4, RPS19,
RPL11, FTL, RACK1, TPM3, COX4I1, CAMK1D, PNN, ISG15, IQGAP3, MACF1, BNIP3, NEDD8, ADAR, CACNA1D, HNRNPD, GRB10, HNRNPUL1, NAV1, UQCRB, CPE, HNRNPA3, BHLHE40, TSPYL2, EEF1G, RPL19,
CEP250, HLA-A, MAP1B, PHF21A, ZNF395, HNRNPH1, RNASE12, RPL36AL, RPL36, MTHFD2, SASH1, KTN1, CHD7, HNRNPU, TFF3, RPS3, PKM, RPL4, HGS, HSPA9, CACNA1A, GIGYF2, LMNB1, CNBP, MINK1

Decreased expression (100):
HSPA5, GAPDH, SNAP25, NIPBL, HSP90AA1, TENM1, HSP90B1, ASH1L, RICTOR, GPC6, G2E3, SINHCAF, NKAIN2, GPHN, FNDC3A, EIF3H, PSME4, TAF1D, ZSWIM6, STXBP5L, HOMER1, NRG1, PLCB1, RIMS2, MKLN1,
INHBA, MDGA2, RAB1A, GDAP1, DTNA, PDE10A, ARL6IP1, FCHSD2, TUSC3, NF1, ZNF804A, PDK4, SRP72, VMP1, NBEA, ANKHD1, GOLGA4, SLC38A2, ZBTB20, LRPPRC, TNRC6B, ERRFI1, SCFD2, UGGT2, CDK13,
PACS1, CANX, IARS1, USP15, PPARGC1A, GMDS, GPR75-ASB3, PUM2, NR4A3, RPS6KC1, GPATCH8, SEC31A, ZCCHC7, BRWD1, WAC, TTC19, CACNA2D1, VTI1A, FBXL17, SGO2, DNAH14, HSPH1, MIS18BP1, ARID4B, PTCHD4,
XPR1, GRIK1, MXI1, SCD, NSD3, BIRC6, DNAJC3, PDIA3, MBD5, CDH12, RLF, AGTPBP1, PITPNC1, FAF1, SMCHD1, ATF6, VPS13B, JMJD1C, RERE, PDE4B, RAB7A, FNDC3B, ROBO1, GOLGB1, HDAC2

Set: Fumaric acid_SHP-77
Fumaric acid perturbation in SHP-77 cell line (Tahoe Therapeutics)
